Gene list: TCF7L2  Pancreatic Ductal Carcinoma Cell knockdown GSE63776
Species: Homo sapiens
Database: Enrichr library RNA-Seq Disease Gene and Drug Signatures from GEO
Study: GSE63776
Set type: genes differentially expressed between conditions of a GEO RNA-seq study
Resource: http://www.ncbi.nlm.nih.gov/geo/

Up-regulated or higher (497):
CYFIP1 TXNDC5 PHLDB1 SREBF1 CCDC88C HDLBP TCF3 LOXL2 SECISBP2L KRT19 SLC25A5 YWHAQ HIF1A SSRP1 ABHD2 CYCS MT2A B4GALNT4 SLC4A7 LTBP2 DPY19L1 SURF4 PAF1 FBXO27 CDCP1
AC010970 ECE1 AGR2 S100A6 PRC1 LIPA B3GNT5 NF2 TAOK2 USP22 EIF3B SEL1L STAG2 CAND1 PYGB ABCC4 HERC4 MICB DDX6 MYO10 FLNA MALL NUP210 PLEKHG2 CTXN1
ZFR FAF2 HNRNPH1 WDR1 EEF1A1 HNRNPA2B1 SLC38A2 SLC20A1 NSA2 NME4 PPIA MICAL2 FUS ATP13A3 NOMO3 LPCAT1 TLE5 RUVBL2 JAK1 HSP90B1 ALYREF TMEM248 TMEM181 PGAM5 SLC4A2
ZDHHC20 ANK1 HPS3 LGALS3 APOE MMP2 CORO1C HS2ST1 VPS13C BMAL2 FBXO17 MTRNR2L12 RAPGEF1 ITGA5 IRAK1 MYH9 MET EGFR ATF2 PAPOLA IL6ST HAPLN3 QKI CLIC4 SLC41A1
WDR6 AKT2 AHNAK2 SPCS2 HMGA1 MPP1 DAG1 FASN EPN1 MORF4L2 IARS1 ULK1 PRPF8 LRRK1 NOMO1 PLCXD1 MT-ND4 EEF1D LAMTOR1 DNMT1 MRPS6 PLEKHH2 GDI2 METRN NFE2L1
TRIM28 PDCD11 AKT1S1 NCOR1 RANBP2 KPNA4 ADCY9 MYBL1 MT-CO2 AHCY LSM14A LDHA HLA-A HSPD1 F2RL1 GLO1 ACTB SSH1 LDHB CSE1L ANPEP CNOT3 ARID1B CS TPM1
TACC2 POLR1A GOPC UACA IGF2R ADAR CYBC1 PAFAH1B2 UBB RPS11 DDB1 BAHCC1 DYNC1H1 STEAP3 YWHAH RPTOR MED29 SNRNP200 CPNE2 PERP RNPS1 CBL GALNT7 GNA13 RNF213
SGTA LRP5 MAPRE1 TSPAN13 PRRC2B EPAS1 ILK SRRM2 GALNT10 EIF3C SRPRA CTNNB1 NPTN HK1 WSB2 SUPT16H CABLES1 DAP3 HSP90AA1 PJA2 HUWE1 TAPBP ZYX G3BP2 EML4
BIRC2 CD109 POGLUT3 EIF5B KIF4A CAPNS1 TGFBI SLC16A3 RBM15B NDST1 CACHD1 F2R APLP2 CDC50A VPS37B NF1 ARSI RDX QSOX1 CD99L2 TEAD1 P3H2 PRELID1 CD59 EEF2
KRR1 MIF SETD7 TGFB2 SEC24A HNRNPUL2 BASP1 NCEH1 SCAMP1 ROBO1 NDC1 RPS24 ATP1B1 EIF4E2 MACF1 P4HB APP SLC35F2 ILF3 PANK3 PRSS23 GNPTAB POM121C MTRNR2L8 PSMD1
RPS2 ATP11C TNRC6A CCDC85B DNAJC10 HM13 CHD3 MTPN SYTL2 NT5DC2 PRMT5 EZR PRRC2C LPIN2 LENG8 ORAI2 POM121 LMNB2 GTF3C1 RAP1B CITED2 DDOST DSP GNS ICMT
PFN1 PURB ACTG1 GNAS NAMPT HNRNPU ALDH1A3 TIMM50 FNDC3A HIPK3 ETS2 TPM4 KCNK6 SLC38A1 MFGE8 PDIA3 COL1A1 ACTN1 PADI2 PGM2L1 NUCLEOLIN SUN1 TMSB4X SHC1 PHLDA1
RTF1 AFAP1L2 ADAMTS15 IDS COL18A1 UBE2G2 EPHB2 CD24 THOC2 PRNP FOXO3 TAGLN2 REV3L FAAP100 GALNT2 ETF1 PDPK1 CFL1 ADAM9 COL7A1 CALR KPNB1 ATP2C1 WNT7B KMT2A
CDK2AP1 SLC12A7 EIF4G1 ELOVL5 BSG ATRX RPL41 PABPC1 SEC63 PLXNB2 INPPL1 ABLIM1 MPRIP TPM2 GOLGA4 PRKDC HMGB1 RAD50 UBTF GTF2I SLC5A3 ELFN1 CTSB MOGS SPRING1
COPB1 NME2 SP3 CLASP1 HACD2 PKD1 HNRNPUL2-BSCL2 HSPA8 SAT1 ELOB NUDT15 PDLIM1 FBXW2 DHX9 NRAS LAMC2 PLOD1 KPNA1 TBCD SHISA5 TTYH3 WNK1 PHTF2 YBX1 FAR1
RPL8 NACC1 SLC29A1 ASAP2 PLEC RPLP0 LUZP1 RHPN2 CAVIN1 SUPT5H PTP4A1 IPO11 USP14 PLCE1 MBOAT7 DST GNB1 TRIB2 CCT2 PPP1R14B TLN1 PTPN14 NOMO2 PPP1CC CHML
TTC3 RPS18 AKAP12 VPS8 MBTPS1 RBM38 FLNB POMGNT1 PTPRJ LAMB1 BLTP2 RABL6 SLC25A6 HNRNPUL1 PDPR PODXL R3HDM1 ZSWIM8 SLC16A1 PLOD2 GPI PTBP3 RPL7 L1CAM HELLS
ITPR3 OSGIN2 IQGAP1 RPLP1 TUBB6 DSTN ZC3H11A NXN OGDH SEC61A1 MT-ND5 TMEM41A IL6R MYO1B EEF1A2 HSPB1 ANTXR1 CNDP2 FKBP1A MKNK2 DKK3 HYOU1 TRIO CPD ZBED5
RHOBTB3 MYO1C TAOK1 MDK KIF11 ARL6IP1 NACC2 SH3GLB1 SPINT2 SBNO1 JUN SOD2 EPHB4 RPSA U2AF2 AGO2 ITGA2 DDX5 EIF3F MT-CO1 HNRNPD FBL FAM120A ITGB1 PDIA4
RIPK4 MXRA8 LRFN4 GANAB RPLP2 CDV3 SACK1H SS18 TMEM245 ITGB5 TP53BP1 PDE5A CALU NOP56 TUBB4B FNBP1 ASH1L STAT3 ARL4C NID1 EXOC4 POLR2A

Down-regulated or lower (496):
ABCC1 ABCD3 ABCE1 AC013461 ACAP2 ACTN4 ACTR2 AGO1 AHNAK AJUBA ALDOA ANKFY1 ANKRD11 ANKRD40 ANO6 ANXA11 ANXA7 AP2B1 APC ARHGAP11A ARHGAP19 ARHGAP29 ARHGAP5 ARL8B ASPH
ASXL2 ATAD2 ATF5 ATG3 ATL3 ATP2A2 ATP6V0B ATP6V1G1 AURKA AVL9 AXL AZIN1 BAZ1A BAZ2A BCL2L1 BCL2L13 BCL9L BHLHE41 BLMH BPNT2 BTF3L4 BUB1 BZW1 C6orf89 C8orf33
CA8 CALM2 CAP1 CAV1 CBX3 CCDC137 CCDC50 CCDC85C CCN1 CCN2 CCNB1 CCNC CCND1 CCNY CCSAP CCT5 CD164 CD2AP CD9 CDC20 CDC25A CDC42 CDC42BPB CDK13 CDK4
CDK6 CEP170 CEP55 CEP85 CLIC1 CLIP1 CLIP4 CLOCK CLTA CMPK1 CNBP CNOT1 COMMD2 COX7C COXFA4L3 CPNE1 CPSF7 CRIM1 CSNK1A1 CTNNA1 CTNND1 CUL4A DCAF13 DCTN4 DDAH1
DDI2 DDX21 DENND5B DEPDC1 DESI2 DIAPH1 DKK1 DLG5 DNAJB6 DR1 DVL3 E2F3 EBNA1BP2 EFHD2 EHD4 EIF2S1 EIF2S2 EIF3A EIF4A1 EIF4H EIF5 ELK3 ELK4 ELL2 ENO1
EPB41L2 EPDR1 EPHA2 EPRS1 EPS15 EPS8 ERGIC1 ERLIN1 ETS1 EWSR1 EXOC5 FAT1 FDX1 FEZ2 FLII FOSL1 FSCN1 FTH1 FTL FXR1 FYTTD1 G3BP1 G6PD GAPDH GARS1
GBF1 GCLM GK5 GLRX3 GLUD1 GMFB GOT1 GPD2 GPRC5A GSPT1 GTSE1 H1-0 H2AX H3-3B HIPK2 HJURP HLTF HMGA2 HMGN2 HMMR HNRNPA1 HNRNPC HP1BP3 HSP90AB1 HSPA9
HSPE1 HSPG2 HSPH1 IBTK ID1 IFRD1 IGF1R IGF2BP3 ILF2 INF2 IPO7 ITGAV ITPRID2 KCTD20 KDELR2 KDM5B KIF21A KIF23 KIFBP KIFC3 KIRREL1 KLHDC3 KLHL12 KLHL15 KLHL4
KMT2D KMT5A KRT18 KTN1 LARP1 LARP4 LDLR LGALS8 LGR4 LIFR LIMA1 LIMS1 LMNA LMNB1 LNPEP LPGAT1 LRRC58 LRRC59 LSM5 MAD2L1 MAFG MAFK MAGT1 MAPK6 MBNL1
MBNL2 MCL1 MCMBP MED24 MELK MGAT4B MIB1 MLEC MORF4L1 MRPL42 MT-ATP6 MT-CO3 MT-CYB MYL12B MYO5A MYO6 MYOF NAB1 NAE1 NCAPD2 NCKAP1 NCOA4 NEDD4 NEMP1 NFE2L2
NFE2L3 NFKB2 NHSL3 NLN NMT1 NPC1 NPM1 NQO1 NUCKS1 NUDT21 NUFIP2 NUP153 NUP188 NUP50 NUP98 NUS1 OGA OGT ONECUT3 PABPC4 PAFAH1B1 PAK4 PCBP2 PCYT1A PDHX
PDS5A PDZD8 PEA15 PHC2 PHF6 PKN2 PKP4 PLAGL2 PLAU PLBD2 PLCH2 PLEKHA8 PLXNA1 PNRC2 POLR2D PPIP5K2 PPP1CB PPP2CA PPP2R1B PPP6R3 PRDX1 PRDX3 PRKAG2 PRKCI PRP4K
PRR11 PSMA1 PSMA7 PSMB2 PSMC2 PSMC4 PSMD11 PSMD13 PSMD14 PSMD2 PSMD3 PSMD4 PSME3 PTGES3 PTP4A2 PTTG1IP PXN RAB10 RAB32 RAB6A RAB7A RAC1 RACGAP1 RAD23B RANGAP1
RARS1 RASSF3 RB1CC1 RBBP4 RBBP8 RBM42 RBMS1 RCC2 RFLNB RFWD3 RHEB RHOA RNF182 RNH1 ROCK2 RPL10 RPL11 RPL4 RPL6 RPRD1B RPS16 RPS7 RRAS2 RRM1 RRM2
S100A11 SAMD4B SAR1A SCAF11 SCD SCML2 SCRN1 SDC1 SDC4 SEC14L1 SEC23B SENP6 SERINC3 SERP1 SERPINE1 SET SHLD2 SLC26A2 SLC39A14 SLC39A9 SLC7A1 SLC7A11 SLC7A5 SLMAP SMARCD1
SMARCE1 SMC4 SMCHD1 SMG5 SMS SNX3 SNX8 SON SORL1 SPAG5 SPAG9 SPATS2L SPDL1 SPRY4 SPTAN1 SPTBN1 SQSTM1 SRSF4 SRXN1 SSU72 SSX2IP ST13 STK40 STXBP5 SUMO2
SWAP70 SYNCRIP SYPL1 TACC3 TASOR2 TAX1BP1 TCEA1 TCF7L2 TCOF1 TDG TFPI TFRC TGFBR3 TGOLN2 TIMM23 TJP1 TKT TLK1 TM4SF1 TMBIM6 TMEM167A TMEM41B TMEM43 TMPO TNFAIP2
TNFRSF10B TNKS2 TNPO1 TNPO3 TOMM22 TOMM70 TOP1 TOP2A TPM3 TPP1 TPX2 TRNP1 TSN TSPAN4 TTC1 TTPAL TUBA1B TVP23B TXNRD1 U2SURP UBA2 UBE2D2 UBE2S UBE3A UBE3C
UBP1 UGCG UHMK1 UNKL UPP1 UQCRFS1 URI1 USP12 UTP18 UTRN VAMP3 VAPA VASP VCL VCP VDAC2 VEZT VIM VKORC1L1 VOPP1 VTA1 WASF2 WASHC2C WASHC4 WDR26
WDR77 WEE1 WTAP WWC2 WWTR1 XIAP XPO5 XRCC6 YAP1 YES1 YIPF6 YKT6 YME1L1 YWHAB YWHAG YWHAZ ZBTB5 ZC3H7A ZMIZ1 ZNFX1 ZNHIT6
